Organism: Homo sapiens
Source: Harmonizome dataset Tahoe Therapeutics Tahoe 100M Perturbation Atlas
Set type: drug perturbation
Association: gene-drug perturbation associations by differential expression of gene following drug perturbation
Measurement: gene expression by RNA-seq

Increased expression (100):
LAMB3, HSP90B1, HSP90AB1, NDRG1, AHNAK, HSPA5, PTMA, EZR, ABTB2, TSC22D2, SMAD3, MYO6, MYH9, DDIT4, OGA, CANX, KDM3A, NAV2, FMNL2, SQSTM1, HNRNPU, POLR2A, EEF2, PLEC, RPL23,
CLIP4, ARRDC3, ATF3, BRD2, HNRNPH1, PPP1R15A, TRIO, ESYT2, AKT3, RLF, NEDD9, BRD4, RPL13A, CTNNB1, EEF1A1, FOXO3, BHLHE40, DSCAM, RPS12, ATP1B3, G0S2, KIAA1671, DYRK1A, MATR3, SAMD4A,
CRIM1, NPM1, AKAP12, YAP1, ERRFI1, ABHD3, WNK1, CTBP2, DYNC1H1, RPL4, FGD4, FAM107B, XPO1, ANKRD11, P4HA1, IGF2BP2, ZNF292, EIF1, RPL3, RBM39, IFRD1, GRB10, HNRNPDL, CEP350, ATP11A,
ARHGAP29, EIF3A, HNRNPA1, TNFRSF10D, GPRC5A, PDE8A, WSB1, ZNF451, MBNL2, ADM, SLTM, EIF4A2, SHB, HSPA8, RPS27, ATP11B, MBOAT2, FAM13A, MACF1, ZNF217, KDM5B, UBE2O, PJA2, CDYL, SOD2

Decreased expression (100):
GAPDH, LAMA4, MUC4, LY6E, PARP14, F3, ITGA2, IFI27, TMSB10, TMSB4X, KRT19, SERPINB1, KRT7, MUC16, POTEF, TPT1, OSMR, MAML2, PLAT, RNF213, VCL, TNFRSF21, HMGA1, EPS8, PLSCR1,
ZBTB20, C6orf132, ACTG1, LAMC2, RPS21, C3, MX2, KRT8, TNFSF10, FN1, DSG2, B4GALT5, EGR1, S100A6, ASPH, STAT1, CD2AP, ETV6, CD44, MX1, RASAL2, IFI44, MYO1E, PLEKHA5, B2M,
EFNA5, RIGI, SH3KBP1, IFI6, RAD51B, MT2A, EPSTI1, IFIT3, ZC3HAV1, HLA-B, INPP4B, LMO7, SORBS2, S100A9, DPYD, TAPBP, VMP1, CASK, IFITM1, CTNND1, DCBLD2, MACC1, IFI44L, EHBP1, IL6ST,
SLC38A2, SLC12A2, RPS24, ADGRF1, SOX4, YWHAB, PDLIM5, HSP90AA1, CAV1, LPP, RPLP0, WWC1, FCHSD2, ZNFX1, ITGA6, ARPC2, ZDHHC13, RPL32, NUCKS1, SGMS2, IMMP2L, PLPP6, MELTF, IFI16, VIM

Gene list: Diammonium Glycyrrhizinate_Panc 03.27
Diammonium Glycyrrhizinate perturbation in Panc 03.27 cell line (Tahoe Therapeutics)
